# CPC006 JHUEM2 6H-importazole-60.0

Organism: Homo sapiens
Source: Enrichr library LINCS L1000 Chem Pert
Set type: genes differentially expressed after treatment with a drug or compound
Resource: https://clue.io/

Up-regulated or higher (145):
ACOX1, ADCY2, ADH5, ADRA1A, ANAPC5, ANXA7, APOE, APRT, ARHGAP33, ARHGAP35, ATP2B1, ATP6V0C, ATXN2L, AVIL, B4GALNT1, BAP1, BIN3, BTBD2, BTF3P11, C11orf71, C5, CCDC91, CCHCR1, CCL25, CCND2,
CCR1, CD44, CD7, CDC14A, CDH3, CHI3L1, CMAS, COMMD8, DDX28, DICER1, DNAJC6, DNASE1L2, DOCK6, DPF2, DTNA, DYRK2, EDA2R, EI24, EN1, EP400, FAM234B, FGFR4, FOXC2, GART, GLS,
GNPDA1, GUF1, H2BC8, HAVCR1, HNRNPA3, HOMER2, HSP90B1, IDUA, IGFBP1, IGHM, IL16, IL17RC, IL27RA, INVS, ITPK1, ITPR1, JMJD6, JPT2, KCND3, KCNK5, KCNMA1, KDM4C, KIAA0319, KIF18B, KLHL35,
KPNB1, LMX1B, LPCAT4, MAP3K7, MATCAP2, MNAT1, MSX1, NEU2, NOS2, NOTCH2, NPEPL1, NQO2, NR0B1, NR0B2, NR3C1, NR4A2, NR4A3, NRP2, NRTN, OR7C1, OXA1L, PCLAF, PDK3, PKLR, PLEKHH3,
PLSCR2, PLXNA1, PPP1R14B, PTGDR, PTK2B, PTMA, PTPN22, PTPRF, RAD50, REEP4, RFPL2, RGS5, RNF34, RPA1, RPL18, RREB1, RTN3, SIGLEC8, SLC27A3, SLC29A1, SLC30A10, SLC3A2, SOX11, SPINK2, SYTL2,
TADA3, TAF1A, TARBP1, TBC1D1, TCOF1, TCP10L3, TICAM1, TM4SF1, TOX4, TRIM13, WNT7A, WSB2, ZNF329, ZNF365, ZNF821, ZNF83, ZWILCH, ZWINT, ZXDB, ZXDC

Down-regulated or lower (63):
- ACVRL1 (activin A receptor like type 1)
- ADH7 (alcohol dehydrogenase 7 (class IV), mu or sigma polypeptide)
- ANKRD10 (ankyrin repeat domain 10)
- ARHGAP35 (Rho GTPase activating protein 35)
- ARL4C (ARF like GTPase 4C)
- ASB8 (ankyrin repeat and SOCS box containing 8)
- ASGR2 (asialoglycoprotein receptor 2)
- ATF7IP (activating transcription factor 7 interacting protein)
- ATG12 (autophagy related 12)
- ATP5PB (ATP synthase peripheral stalk-membrane subunit b)
- BABAM2 (BRISC and BRCA1 A complex member 2)
- BBX (BBX high mobility group box domain containing)
- BCL2L1 (BCL2 like 1)
- BNC2 (basonuclin zinc finger protein 2)
- CACYBP (calcyclin binding protein)
- CAPN6 (calpain 6)
- CCNC (cyclin C)
- CCNF (cyclin F)
- CDC42BPA (CDC42 binding protein kinase alpha)
- CDHR1 (cadherin related family member 1)
- CDK16 (cyclin dependent kinase 16)
- CENPC (centromere protein C)
- CEP97 (centrosomal protein 97)
- CNR1 (cannabinoid receptor 1)
- COX5A (cytochrome c oxidase subunit 5A)
- CRB1 (crumbs cell polarity complex component 1)
- CREM (cAMP responsive element modulator)
- CYB5R4 (cytochrome b5 reductase 4)
- DHRS9 (dehydrogenase/reductase 9)
- DKK3 (dickkopf Wnt signaling pathway inhibitor 3)
- DOP1A (DOP1 leucine zipper like protein A)
- DSC3 (desmocollin 3)
- EGFR (epidermal growth factor receptor)
- EHD1 (EH domain containing 1)
- EHD3 (EH domain containing 3)
- EIF2B3 (eukaryotic translation initiation factor 2B subunit gamma)
- EMC8 (ER membrane protein complex subunit 8)
- EML3 (EMAP like 3)
- ERG (ETS transcription factor ERG)
- EVA1B (eva-1 homolog B)
- EXO5 (exonuclease 5)
- FBXW12 (F-box and WD repeat domain containing 12)
- FERMT2 (FERM domain containing kindlin 2)
- GABRP (gamma-aminobutyric acid type A receptor subunit pi)
- GATA3 (GATA binding protein 3)
- GPRASP3 (G protein-coupled receptor associated sorting protein family member 3)
- HDGFL3 (HDGF like 3)
- HELZ (helicase with zinc finger)
- HLTF (helicase like transcription factor)
- HSD17B12 (hydroxysteroid 17-beta dehydrogenase 12)
- IPO13 (importin 13)
- ITGBL1 (integrin subunit beta like 1)
- KLHL25 (kelch like family member 25)
- LYRM9 (LYR motif containing 9)
- MYDGF (myeloid derived growth factor)
- NGRN (neugrin, neurite outgrowth associated)
- OGDH (oxoglutarate dehydrogenase)
- PIK3R3 (phosphoinositide-3-kinase regulatory subunit 3)
- PRKAR1B (protein kinase cAMP-dependent type I regulatory subunit beta)
- RAB11FIP2 (RAB11 family interacting protein 2)
- STAT5B (signal transducer and activator of transcription 5B)
- TBP (TATA-box binding protein)
- TMEM258 (transmembrane protein 258)
